# dactinomycin DB00970 mouse GSE5324 sample 2700

Organism: Mus musculus
Source: Enrichr library Drug Perturbations from GEO
Set type: genes differentially expressed after treatment with a drug or compound
Resource: http://www.ncbi.nlm.nih.gov/geo/

Up-regulated or higher (56):
- 2810025M15Rik (RIKEN cDNA 2810025M15 gene)
- 9630010G10Rik (RIKEN cDNA 9630010G10 gene)
- Aimp1 (aminoacyl tRNA synthetase complex-interacting multifunctional protein 1)
- Asb5 (ankyrin repeat and SOCs box-containing 5)
- Asns (asparagine synthetase)
- B230214O09Rik (RIKEN cDNA B230214O09 gene)
- B930093H17Rik (RIKEN cDNA B930093H17 gene)
- Card19 (caspase recruitment domain family, member 19)
- Ccl9 (C-C motif chemokine ligand 9)
- Cd109 (CD109 antigen)
- Cgref1 (cell growth regulator with EF hand domain 1)
- Cops4 (COP9 signalosome subunit 4)
- D930050J11
- Denr (density-regulated protein)
- Dnajc15 (DnaJ heat shock protein family (Hsp40) member C15)
- Ei24 (etoposide induced 2.4 mRNA)
- Eif3b (eukaryotic translation initiation factor 3, subunit B)
- Emp3 (epithelial membrane protein 3)
- Fgfr1 (fibroblast growth factor receptor 1)
- Gjb4 (gap junction protein, beta 4)
- Gpat3 (glycerol-3-phosphate acyltransferase 3)
- Grhpr (glyoxylate reductase/hydroxypyruvate reductase)
- Hdac3 (histone deacetylase 3)
- Hk2 (hexokinase 2)
- Ifi35 (interferon-induced protein 35)
- Il1rl1 (interleukin 1 receptor-like 1)
- Immp1l (IMP1 inner mitochondrial membrane peptidase-like (S. cerevisiae))
- Lsm5 (LSM5 homolog, U6 small nuclear RNA and mRNA degradation associated)
- Ly6a (lymphocyte antigen 6 family member A)
- Ly6c1 (lymphocyte antigen 6 family member C1)
- Mcts1 (malignant T cell amplified sequence 1)
- Mir1931 (microRNA 1931)
- Mrpl14 (mitochondrial ribosomal protein L14)
- Mustn1 (musculoskeletal, embryonic nuclear protein 1)
- Naxe (NAD(P)HX epimerase)
- Ngf (nerve growth factor)
- Npdc1 (neural proliferation, differentiation and control 1)
- Phgdh (3-phosphoglycerate dehydrogenase)
- Phldb2 (pleckstrin homology like domain, family B, member 2)
- Pir (pirin)
- Prl2c2 (prolactin family 2, subfamily c, member 2)
- Psmd8 (proteasome (prosome, macropain) 26S subunit, non-ATPase, 8)
- Rpn2 (ribophorin II)
- Saa3 (serum amyloid A 3)
- Serpina3g (serine (or cysteine) peptidase inhibitor, clade A, member 3G)
- Serpinb2 (serine (or cysteine) peptidase inhibitor, clade B, member 2)
- Stk25 (serine/threonine kinase 25 (yeast))
- Stoml2 (stomatin (Epb7.2)-like 2)
- Tmbim1 (transmembrane BAX inhibitor motif containing 1)
- Tmem120a (transmembrane protein 120A)
- Tmem35b (transmembrane protein 35B)
- Tnfrsf11b (tumor necrosis factor receptor superfamily, member 11b (osteoprotegerin))
- Xist (inactive X specific transcripts)
- Yif1b (Yip1 interacting factor homolog B (S. cerevisiae))
- Zfp469 (zinc finger protein 469)
- Znhit1 (zinc finger, HIT domain containing 1)

Down-regulated or lower (544):
Irs2, Med26, Gnl3, Bbc3, Mtmr12, Bcl3, Snhg12, Papolg, Klf2, Hspa1b, Arrdc3, Atf3, Fat1, Kmt2e, Dusp10, Rab9, Tnfaip3, Arglu1, Cry2, Noc2l, Gtf2b, Snord47, Rundc1, 2210419D22Rik, S1pr1,
Rab33b, Tjp1, Kctd11, Arid5b, Irx5, Plk2, Gm8801, Spry2, Dcun1d3, Ankrd50, Vps37b, Rpl12, Zscan26, Phf13, Mrgprf, Abl2, Epha2, Jun, Npat, Ythdf1, Kbtbd2, LOC100505087, Adgrl2, Zfp212, Nfkbiz,
LOC100505088, Taf1d, Mir22hg, Mdm2, Hapstr1, Lipt1, Dusp4, Klf16, Sprtn, Cdc5l, Stil, Arid5a, Ebf3, Zfp9, Gas5, Tob1, Zfyve26, Pxdc1, Ier3, Fiz1, Shroom4, Rhob, F3, Snhg1, Bdnf,
Tcim, Cenpc1, Mex3a, Zcchc7, Fosb, Zfp958, E2f3, Zfas1, Bcar1, Pik3r3, Foxs1, Zfp623, Zfp960, Flnb, Ddit4, Gab1, Per1, Skil, Zfp36, P2ry10b, Igf2bp1, Klf7, Ccl7, Dusp1, Nup62,
Zfp217, Gypc, Cbx4, Pdp1, Egr2, Pom121, Dlc1, Rrad, Gadd45b, Zbtb9, Sap30, Rnd3, Csrnp1, Mllt11, Mrtfa, Nr2f1, Mdfic, Zfpm2, Pdcd4, Hbegf, Rapgef2, Rnf111, Fam13c, Clpx, Rgs16,
Btg1, Junb, Snai2, Cdc42ep2, Zc2hc1a, Tns2, Adnp2, Trim59, Rel, Dusp16, Rabgef1, Cnksr3, Enc1, Fosl2, Mogs, Ifrd1, Itga5, Tgfbr2, Pik3c3, Zbtb1, Ccl2, Mafk, Brpf1, Cebpb, Ldlr,
Foxj3, Utp14b, Vps37c, Foxc1, Clcf1, 2310057M21Rik, Cyp1b1, Snx33, Iqcb1, Plekhg2, Adamts5, Adamts1, 9430025N12Rik, Fgf7, Klhl9, Cdkn1b, Tanc1, Nfil3, Frat2, Egr3, Prmt2ip, Sgk1, Dact1, Wasf1, Usp42, Irf2bpl,
Lpar6, Plekhf1, Ier5l, Zfp384, Ankrd1, Socs3, Pnrc1, AW549877, Nr4a1, Smcr8, Akirin2, Jmjd1c, Smad2, Gdnf, Ubn1, Prag1, Kti12, Klf10, Trim28, 2410004B18Rik, Dyrk3, Smad7, Armcx1, Fzd2, Msl2,
Rchy1, Gm4076, Jarid2, Slc72a1, Fam76b, Snx18, Zfp647, Tifa, Ldb1, Tle4, Asxl1, Lif, Mirlet7d, Clk4, Snhg3, Socs5, Zfp445, Cebpd, Zfp574, Ccn1, Epha4, Zfand5, Fosl1, Stard4, Ing2,
Slc3a2, Pip4p1, Bach1, Foxo3, Klf4, Arid4b, Snhg17, Cdc42ep1, Adm, Pim1, Rnf139, Yod1, Birc2, Arid1a, Dnajb1, Pdgfrb, 9130008F23Rik, Zbtb43, Gata2, Hycc2, Kdm6a, Dnajb4, Nedd9, LOC100503146, Cdca4,
Lmcd1, Chac1, Hes1, Mir1949, Rsrc2, Tgif2, Pals1, Mat2b, Cdh11, Ajuba, Rilpl2, Nuak2, Zfx, Irs1, Zfp719, Kctd15, Zfp281, Pabpc1, Nfkbia, Iffo2, Epc1, Fem1c, Zfta, Rb1cc1, Zfp955b,
Cited2, Zkscan17, 4930445K14Rik, Rabggtb, Uspl1, Tgif1, S1pr2, Zfp748, Bhlhe40, Trib1, Jmjd6, Magi3, Ep300, Fmnl2, Zfp513, Dusp5, Pkdcc, Irf1, Gadd45g, Traf2, Riox1, Irak2, Tsc22d2, Ninl, Nsrp1,
Zfp260, Pik3r1, Lrig2, Tada2b, Ptger4, Nrbf2, Lonrf1, Foxg1, Katna1, Phlda1, Mad2l1bp, Epc2, Egr1, Utp3, Zfp622, Zfp868, Trp53inp1, Ccn2, Atxn7, Pprc1, Wsb1, Sertad1, Zfp568, Ppp1r15b, Vegfa,
Ebag9, Tbx15, Etv3, Zfp871, Map3k14, Zfp322a, Sirt1, Sema4c, Kdm3a, Pdcd2, Zfp267, Fhl2, Zbtb35, Nab2, Ccnl1, Cbll1, Zfp395, Setd2, Zscan25, Rnf19a, Zbtb34, Rspo2, Zranb1, Zbtb6, Cxcl1,
Irx3, 3110001I22RIK, Gm5879, Rnf34, Cstf2t, 2410006H16Rik, Ints12, Flcn, 9030419F21Rik, Sde2, Rusc2, Ythdc1, Gm15085, Zbtb39, Bmp4, Fzd1, Sf3b3, Ston1, Clk1, Zbtb2, Cdc42ep3, Ier5, Six1, Nanp, Dlx1,
Dancr, Hmgcs1, Cactin, Sh3bp4, Nckap5, Fem1b, Fbxo30, Filip1l, Prdm2, Atf4, Plk3, Zfp521, Rbbp6, Ehmt1, Zscan21, B4galt3, Sqle, Zfp644, Mier3, Zfp637, Abt1, Ppp1r15a, Pcf11, Rnf167, Klf6,
Cldn12, 1600012H06Rik, Ubc, Simc1, Cish, Smad1, Tjap1, Id1, Clp1, Dcp1a, Rack1, Mir17hg, Pip4p2, Tbcc, Atg101, Arl4d, H1f0, Rad17, Kdm6b, Dusp2, Ctu1, Chaserr, Med7, Trappc2b, Zfp830,
Resf1, AI503316, Wee1, Zmat1, Dab2, Tmem11, Chd2, Twist1, Zfp655, Hgh1, Zfp516, Zfp715, Siah1b, Slc38a2, Errfi1, C030046G05, Myc, Arc, Dbr1, Adnp, Ifit2, Brd2, Nfkbie, Trmt10c, Axin1, Mterf2,
Ndst2, Topors, Neat1, Xbp1, Ticam1, Mcl1, Siah2, Zfp280b, GM19558, Map3k8, AK010878, Klf9, Irf2bp2, Snai1, Usp54, Amotl2, Pcdh18, Kank1, Rev1, Fos, Runx1t1, Phf23, Pik3r4, Medag, Cttnbp2nl,
Socs1, Hivep1, Trp53bp2, Ier2, Hps6, Ythdf2, Tent5b, Trim13, Ahctf1, Lrif1, Mnt, Marchf7, Pim3, Zbed4, Zbtb7a, Elf2, Zfp26, Imp3, Dnm3os, Ppm1d, Midn, Snip1, Gem, 1110059G10Rik, Nisch,
Foxc2, Zfp62, Rlf, Tbk1, Ehbp1, Csrnp2, Mideas, Has2, H2ac23, Tob2, Hexim1, Snhg16, Zfp51, Slbp, Lurap1l, Ippk, Tiparp, LOC497255, Ska2, Smg8, Usp38, Zfp189, Zbtb11, Smad6, Oser1,
Zfp948, Fbxl4, A430108E01RIK, Zfp955a, Id3, Stk40, Nufip2, Nkrf, 5430404G13Rik, Itpkc, Mir100hg, Fbxo34, Dusp6, Traf5, Arhgap23, Gas1, Btg2

Study: GSE5324
